LJP006 HS578T 24H-AT-7519-1.11
Homo sapiens, Enrichr library LINCS L1000 Chem Pert

Set type: genes differentially expressed after treatment with a drug or compound
Resource: https://clue.io/

Up-regulated or higher (165):
ADH1B, ADI1, ADIPOQ, ADIRF, ALDH5A1, ALDH6A1, AMFR, AOC1, APOA1, AQP1, AREG, ASPN, ASRGL1, ASS1, ATF3, ATP10B, BCL11A, BLNK, C3, C7, CA11, CALR, CAMP, CCL20, CD2,
CD3D, CD46, CD84, CD9, CERS6, CETN2, CFB, CFD, CFI, CILP, CLCA1, CLDN1, CLEC2B, COBLL1, COL11A1, CPE, CTTN, CXADR, CXCL8, CYP2J2, DSP, DUSP4, DYRK3, EFEMP1, EGR1,
EGR3, EPB41L4B, EPHX1, ERBB4, EXPH5, F11R, F13A1, F2RL1, FABP1, FABP4, FABP6, FAM171A1, FBLN1, FGFR3, FHL1, FLRT2, FOLR1, FOS, FOSB, FZD5, GADD45B, GALNT6, GNAI1, GPC4, GPNMB,
GUCY1A1, GUCY1B1, GUK1, H1-2, HGF, HLA-DQA1, HSPA2, IDS, IER3, IL18, IL1B, IL7R, ITM2A, ITM2C, KIF5C, KLRB1, KNG1, KRT18, KRT19, KRT20, KRT8, LCN2, LOC100505650, LTBP1, MAN1A1,
MAOA, MFAP5, MXRA7, NMU, NR4A1, NR4A2, NTS, P4HA1, PBLD, PCK1, PDE9A, PERP, PGGHG, PLA2G2A, PLBD1, PLIN1, PLLP, PLPPR4, PLS1, PRKCI, PRKCQ, PRSS21, PTGDS, QPRT, RARRES2,
RBP1, RBP4, REG1A, REG1B, RNF130, RNF43, S100A8, S100A9, SCNN1A, SELENOP, SERPINA5, SERPINF1, SFRP4, SH3GL3, SLC39A4, SOD2, SOX17, SPINT1, SPON1, SRSF6, ST6GALNAC5, STAP2, STC1, STXBP2, SYNGR2,
TF, TFAP2B, TIMP3, TMEM231, TSPAN13, TSPAN6, TSPAN7, TUSC3, TYROBP, VAV3, VIL1, VTCN1, WASF1, XIST, ZNF331

Down-regulated or lower (90):
- ADAMTS5 (ADAM metallopeptidase with thrombospondin type 1 motif 5)
- ADGRG2 (adhesion G protein-coupled receptor G2)
- ALCAM (activated leukocyte cell adhesion molecule)
- ALDH1A1 (aldehyde dehydrogenase 1 family member A1)
- ALDH3A1 (aldehyde dehydrogenase 3 family member A1)
- APOBEC3B (apolipoprotein B mRNA editing enzyme catalytic subunit 3B)
- ARHGEF2 (Rho/Rac guanine nucleotide exchange factor 2)
- ATF5 (activating transcription factor 5)
- BASP1 (brain abundant membrane attached signal protein 1)
- BLMH (bleomycin hydrolase)
- BLVRA (biliverdin reductase A)
- BTG1 (BTG anti-proliferation factor 1)
- CAB39 (calcium binding protein 39)
- CALML3 (calmodulin like 3)
- CALML5 (calmodulin like 5)
- CBR3 (carbonyl reductase 3)
- CCNA2 (cyclin A2)
- CDC20 (cell division cycle 20)
- CDC42EP4 (CDC42 effector protein 4)
- CLTA (clathrin light chain A)
- CSE1L (chromosome segregation 1 like)
- CTSE (cathepsin E)
- CYP1B1 (cytochrome P450 family 1 subfamily B member 1)
- DDIT4 (DNA damage inducible transcript 4)
- DDX3Y (DEAD-box helicase 3 Y-linked)
- DNAJA1 (DnaJ heat shock protein family (Hsp40) member A1)
- DNAJB1 (DnaJ heat shock protein family (Hsp40) member B1)
- EIF2S2 (eukaryotic translation initiation factor 2 subunit beta)
- FABP7 (fatty acid binding protein 7)
- FBL (fibrillarin rRNA 2'-O-methyltransferase)
- FOSL1 (FOS like 1, AP-1 transcription factor subunit)
- FZD7 (frizzled class receptor 7)
- GABRP (gamma-aminobutyric acid type A receptor subunit pi)
- GCLM (glutamate-cysteine ligase modifier subunit)
- GLOD4 (glyoxalase domain containing 4)
- HMGCS1 (3-hydroxy-3-methylglutaryl-CoA synthase 1)
- HMOX1 (heme oxygenase 1)
- HNRNPA1 (heterogeneous nuclear ribonucleoprotein A1)
- HOXC6 (homeobox C6)
- HSPA8 (heat shock protein family A (Hsp70) member 8)
- KDM5D (lysine demethylase 5D)
- KEAP1 (kelch like ECH associated protein 1)
- KIF20A (kinesin family member 20A)
- KRT15 (keratin 15)
- KRT6B (keratin 6B)
- KRT7 (keratin 7)
- LASP1 (LIM and SH3 protein 1)
- LBR (lamin B receptor)
- MAPKAPK2 (MAPK activated protein kinase 2)
- MARCKS (myristoylated alanine rich protein kinase C substrate)
- MARCKSL1 (MARCKS like 1)
- MIA (MIA SH3 domain containing)
- MKNK2 (MAPK interacting serine/threonine kinase 2)
- MMP7 (matrix metallopeptidase 7)
- MSMB (microseminoprotein beta)
- MYBPC1 (myosin binding protein C1)
- MYO10 (myosin X)
- NR2F2 (nuclear receptor subfamily 2 group F member 2)
- NUP62 (nucleoporin 62)
- PACSIN2 (protein kinase C and casein kinase substrate in neurons 2)
- PCM1 (pericentriolar material 1)
- PCNA (proliferating cell nuclear antigen)
- PEX11A (peroxisomal biogenesis factor 11 alpha)
- POU2AF1 (POU class 2 homeobox associating factor 1)
- PTX3 (pentraxin 3)
- RASA1 (RAS p21 protein activator 1)
- RFTN1 (raftlin, lipid raft linker 1)
- RPS4Y1 (ribosomal protein S4 Y-linked 1)
- SCAND1 (SCAN domain containing 1)
- SERPINB2 (serpin family B member 2)
- SMAD3 (SMAD family member 3)
- SMC4 (structural maintenance of chromosomes 4)
- SPP1 (secreted phosphoprotein 1)
- TCN1 (transcobalamin 1)
- TIMM9 (translocase of inner mitochondrial membrane 9)
- TIPARP (TCDD inducible poly(ADP-ribose) polymerase)
- TOP1 (DNA topoisomerase I)
- TRAM2 (translocation associated membrane protein 2)
- TRAPPC3 (trafficking protein particle complex subunit 3)
- TSPYL5 (TSPY like 5)
- TXLNA (taxilin alpha)
- TXNRD1 (thioredoxin reductase 1)
- TYMS (thymidylate synthetase)
- U2AF1 (U2 small nuclear RNA auxiliary factor 1)
- UBE2C (ubiquitin conjugating enzyme E2 C)
- UBR4 (ubiquitin protein ligase E3 component n-recognin 4)
- USP22 (ubiquitin specific peptidase 22)
- XBP1 (X-box binding protein 1)
- YTHDF1 (YTH N6-methyladenosine RNA binding protein F1)
- ZIC1 (Zic family zinc finger 1)
